# BRD-K80431395_TRICIRIBINE_PC3_24.0_h_10.0_um

Organism: Homo sapiens
Source: Harmonizome dataset LINCS L1000 CMAP Signatures of Differentially Expressed Genes for Small Molecules
Set type: small molecule perturbation
Association: gene-small molecule associations by differential expression of gene following small molecule perturbation
Measurement: gene expression by L1000 assay

Increased expression (176):
1060P11.3, AARS1, ABHD4, ACKR3, AKR1B10, AKR1C1, AKR1C2, AKR1C3, AMIGO2, AMOTL2, AQP1, AQP3, AREG, ARG2, ARHGEF2, ASNS, ASS1, ATF4, BAMBI, BLVRB, CARS1, CBLB, CBS, CCNG2, CCPG1,
CD24, CD55, CDH1, CDKN1A, CDKN1B, CEBPG, CHAC1, CHIC2, CLDN7, COL9A2, CTBP2, CTH, DDIT3, DDIT4, DEPP1, DKK3, DNAJB9, DSG3, DUSP1, EFNA1, EIF2S2, EIF4EBP1, EMP1, EPAS1, EPRS1,
FBLN2, FBN2, FOSL2, GAREM1, GARS1, GCNT3, GFPT1, GPRC5A, GREM1, GTPBP2, GULP1, H2AC6, HAPLN1, HBP1, HERPUD1, HMOX1, HSPA13, HYOU1, IFI27, IFITM1, IFRD1, IGFBP3, IGL, IL1B, IL1R1,
IL1RN, IL6, INHBA, INHBB, INPP4B, IRF9, ISG20, ITGB4, JUNB, KCNK1, KCNN4, KLF5, KRT14, KRT17, KRT18, KRT23, KRT6B, KRT81, LAMB3, LARP6, LRP10, MAFF, MARS1, MFAP2, MFAP5,
MKNK2, MME, MMP1, MMP7, MTHFD2, MVP, MYO1D, MYO6, NCOA3, NDRG1, NEDD4L, NEDD9, NET1, NEU1, NIBAN1, NUPR1, OSBPL10, PCK2, PDGFA, PHGDH, PIM1, PNRC1, POLR1D, PPARD, PPL,
PPP1R15A, PRSS8, PSAT1, RBCK1, REXO2, RGS16, RIOK3, RRAGC, S100A14, S100P, SARS1, SERINC3, SERPINB1, SHMT2, SLC1A4, SLC2A1, SLC38A1, SLC38A2, SLC39A14, SLC3A2, SLC7A1, SLC7A11, SLC7A5, SLPI, SPINK1,
SPINT1, STC2, STX3, TFAP2A, TGIF1, THBS2, TICAM1, TIPARP, TRIB1, TRIB3, TRIM16, TRIM29, TSC22D3, TUFT1, UGDH, UPP1, VEGFA, VGLL4, WARS1, WASL, WDR45, WIPI1, XBP1, XPOT, YARS1,
ZFP36L2

Decreased expression (110):
ACSL3 AK4 AKAP7 ARHGDIA ASF1B ATAD2 BNIP3 CBR3 CCNA2 CD14 CDC25A CDC6 CDK1 CDKN2C CDKN3 CENPU CEP55 CHL1 CIT CKS2 CYCS DBI DCK DDX39A DHFR
DLGAP5 DTL DUT EED EMP3 ENO1 EPB41L2 FANCI FEN1 FLRT2 GINS1 GINS2 GTSE1 H4C3 HELLS HJURP HMGB2 HMMR HOXB2 HOXB6 HSDL2 ICMT IGF1 KIF15 KIF20A
KIF2C LIG1 MAD2L1 MCM10 MCM3 MCM4 MCM5 MCM6 MCM7 METRN MYBL2 NCAPD3 NCAPG2 NETO2 NME4 NUSAP1 OLFM1 PAICS PBX3 PCLAF PEG3 PGAM1 PIK3R1 PIMREG POLE2
POLE3 PPP1R1A PRC1 PRKAR2B PRKCB PTTG1 QDPR RFC2 RFC3 RRM1 RRM2 SCD SELENOW SHCBP1 SKP1 SLBP SMC4 SNRNP25 SNX10 SPARC SPDL1 SRSF3 SRSF7 STMN1 TACC3
TFAP2B TK1 TRIP13 TSEN2 TYMS UBE2G2 UBR7 VCAN VRK1 ZWINT
